Organism: Homo sapiens
Source: Harmonizome dataset CMAP Signatures of Differentially Expressed Genes for Small Molecules
Set type: small molecule perturbation
Association: gene-small molecule associations by differential expression of gene following small molecule perturbation
Measurement: gene expression by microarray

Increased expression (99):
- METTL4 (methyltransferase 4, N6-adenosine)
- PER2 (period circadian regulator 2)
- BLMH (bleomycin hydrolase)
- PEX13 (peroxisomal biogenesis factor 13)
- RIBC2 (RIB43A domain with coiled-coils 2)
- ZMYM1 (zinc finger MYM-type containing 1)
- SCD (stearoyl-CoA desaturase)
- DLEU2 (deleted in lymphocytic leukemia 2)
- PTPN12 (protein tyrosine phosphatase non-receptor type 12)
- TUBGCP5 (tubulin gamma complex component 5)
- RAB11FIP2 (RAB11 family interacting protein 2)
- ERLIN1 (ER lipid raft associated 1)
- PINK1 (PTEN induced kinase 1)
- GNB5 (G protein subunit beta 5)
- THAP1 (THAP domain containing 1)
- WRN (WRN RecQ like helicase)
- TIMM10B (translocase of inner mitochondrial membrane 10B)
- KIDINS220 (kinase D interacting substrate 220)
- SPAST (spastin)
- ATRN (attractin)
- RING1 (ring finger protein 1)
- ST20 (suppressor of tumorigenicity 20)
- TIMM50 (translocase of inner mitochondrial membrane 50)
- NDUFB7 (NADH:ubiquinone oxidoreductase subunit B7)
- NNT (nicotinamide nucleotide transhydrogenase)
- MINDY3 (MINDY lysine 48 deubiquitinase 3)
- METTL3 (methyltransferase 3, N6-adenosine-methyltransferase complex catalytic subunit)
- SH2D4A (SH2 domain containing 4A)
- CDC42EP2 (CDC42 effector protein 2)
- SS18 (SS18 subunit of BAF chromatin remodeling complex)
- KLHL26 (kelch like family member 26)
- C5 (complement C5)
- USP20 (ubiquitin specific peptidase 20)
- CBR4 (carbonyl reductase 4)
- C2orf68 (chromosome 2 open reading frame 68)
- MDC1 (mediator of DNA damage checkpoint 1)
- ITSN1 (intersectin 1)
- UBE2G2 (ubiquitin conjugating enzyme E2 G2)
- TGIF2 (TGFB induced factor homeobox 2)
- ENDOD1 (endonuclease domain containing 1)
- COL18A1 (collagen type XVIII alpha 1 chain)
- DNAJC24 (DnaJ heat shock protein family (Hsp40) member C24)
- ANKRD12 (ankyrin repeat domain 12)
- RIPK1 (receptor interacting serine/threonine kinase 1)
- PUM1 (pumilio RNA binding family member 1)
- QDPR (quinoid dihydropteridine reductase)
- XRCC4 (X-ray repair cross complementing 4)
- DDX31 (DEAD-box helicase 31)
- ANKFY1 (ankyrin repeat and FYVE domain containing 1)
- JADE2 (jade family PHD finger 2)
- CHMP7 (charged multivesicular body protein 7)
- ANAPC5 (anaphase promoting complex subunit 5)
- SLC11A2 (solute carrier family 11 member 2)
- TCF7L2 (transcription factor 7 like 2)
- VEGFA (vascular endothelial growth factor A)
- CASP8AP2 (caspase 8 associated protein 2)
- CYP2J2 (cytochrome P450 family 2 subfamily J member 2)
- KDM4B (lysine demethylase 4B)
- SMC2 (structural maintenance of chromosomes 2)
- SCARB2 (scavenger receptor class B member 2)
- PTEN (phosphatase and tensin homolog)
- MAPK1 (mitogen-activated protein kinase 1)
- URGCP (upregulator of cell proliferation)
- DEAF1 (DEAF1 transcription factor)
- FZD5 (frizzled class receptor 5)
- SETD4 (SET domain containing 4)
- LPIN1 (lipin 1)
- QTRT1 (queuine tRNA-ribosyltransferase catalytic subunit 1)
- LYN (LYN proto-oncogene, Src family tyrosine kinase)
- RAD54L2 (RAD54 like 2)
- TRAPPC10 (trafficking protein particle complex subunit 10)
- ZNF14 (zinc finger protein 14)
- LRRC1 (leucine rich repeat containing 1)
- MLLT10 (MLLT10 histone lysine methyltransferase DOT1L cofactor)
- PLXND1 (plexin D1)
- BABAM2 (BRISC and BRCA1 A complex member 2)
- TET3 (tet methylcytosine dioxygenase 3)
- MAST3 (microtubule associated serine/threonine kinase 3)
- IGFBP5 (insulin like growth factor binding protein 5)
- ZNF668 (zinc finger protein 668)
- ACOX3 (acyl-CoA oxidase 3, pristanoyl)
- KIAA0485
- ZNF282 (zinc finger protein 282)
- KIF5C (kinesin family member 5C)
- POMT2 (protein O-mannosyltransferase 2)
- SEC61A2 (SEC61 translocon subunit alpha 2)
- NEDD4L (NEDD4 like E3 ubiquitin protein ligase)
- UBE2L3 (ubiquitin conjugating enzyme E2 L3)
- TRIM27 (tripartite motif containing 27)
- MED14 (mediator complex subunit 14)
- RAB27B (RAB27B, member RAS oncogene family)
- GCDH (glutaryl-CoA dehydrogenase)
- S100A4 (S100 calcium binding protein A4)
- HS2ST1 (heparan sulfate 2-O-sulfotransferase 1)
- BAX (BCL2 associated X, apoptosis regulator)
- TNFAIP8 (TNF alpha induced protein 8)
- MAGOH (mago homolog, exon junction complex subunit)
- ATXN1 (ataxin 1)
- SIN3B (SIN3 transcription regulator family member B)

Decreased expression (97):
A1CF, ACKR5, AEBP1, AGMAT, ALS2CL, ARMC6, B3GNT3, BICDL1, CHRNA9, CPPED1, CRIM1, CTRL, CYP17A1, DAGLA, DAPP1, DDX4, DNAL4, ELOA2, ERC2-IT1, FIP1L1, FLJ22184, FMOD, GEM, GNA15, GNG4,
GNL3LP1, GTF3C5, H2AC13, HSPB6, IFI6, IL4R, IRF2BP1, IRX4, ITGA3, JAM2, KCNN1, KLHL25, KPTN, KYAT1, LMNB1, LRRC61, MEP1B, MMP13, MUC2, NAT9, NLRX1, NRSN2, NXPH3, OPHN1, PADI1,
PAX1, PIGN, PLCG2, PLEKHA6, PODNL1, RAB32, RAB33A, RAB40C, RAC3, RBL1, RFTN1, RGL2, RIC8B, RNF126P1, RNF2, RORC, RPL13P5, RSPH14, SLC12A9, SLC25A28, SLC26A10P, SLC50A1, SP4, STIM1, STRA6,
STX1A, TAF13, TAGLN, TAS2R4, TBL3, TBX19, THRAP3, TPCN1, TRAF2, TRPC4AP, TSC22D4, UBQLN4, USB1, VASP, VPS9D1, WDCP, WLS, WNT16, XAF1, ZNF205, ZNF571, ZNF862

Gene set: meteneprost-7552
